# Genes Up-Regulated In Expression In Striatum Of 11 Mon BACHD-deltaN17 HD Mice GSE64386

Organism: Mus musculus
Source: Enrichr library HDSigDB Mouse 2021
Set type: gene signatures collected for Huntington's disease research
Resource: https://www.hdinhd.org/

Genes (1197):
Aatf, Abca2, Abca7, Abca9, Abhd14b, Abhd17b, Acaca, Acadm, Acadvl, Acbd3, Acd, Acer3, Acin1, Acot1, Acot11, Acot7, Acsl5, Actn4, Actr5, Acy3, Adamtsl5, Adat2, Adcy6, Adgrg5, Adh5,
Adi1, Adk, Adm, Adnp, Aff1, Afmid, Agtrap, Ahi1, Ahsa1, Aida, Aip, Akap12, Akr1a1, Akr1b7, Aldh3a2, Alg5, Amfr, Ammecr1l, Amph, Anapc7, Angpt1, Angptl4, Ankle2, Ankrd54, Anln,
Anp32a, Antkmt, Antxr1, Anxa2, Anxa4, Anxa5, Ap2b1, Ap2s1, Apba3, Apeh, Aplp2, Apmap, Apobec1, Apoc1, Apoc4, Apod, Apoe, Aqp11, Aqp4, Arfgap3, Arhgap17, Arhgap23, Arhgap39, Arhgap5, Arhgef1,
Arhgef18, Arhgef6, Arid5b, Arl11, Arl5a, Arl6ip5, Armc8, Armc9, Armcx5, Arpc1a, Arpc1b, Arrdc2, Arsa, Arsb, Asah1, Asb13, Asf1a, Aspg, Asph, Atat1, Ate1, Atf5, Atg2b, Atic, Atp6ap1,
Atp6ap2, Atraid, AW551984, B2m, B3galnt1, Bach1, Bag3, Barx1, Bcap31, Bcar1, Bcas1, Bckdk, Bcl10, Bcl2l1, Bcl2l11, Bcl6, Bdh2, Bend6, Bex1, Blcap, Bloc1s4, Bloc1s5, Bmi1, Bmp4, Bnip2,
Borcs6, Bpnt1, Brd9, Brox, Brpf1, Bscl2, C1qa, C1qb, C1qc, C2, C2cd2, C4b, Cacfd1, Cacnb4, Capg, Capn2, Capn5, Carhsp1, Casp1, Casp2, Casp6, Cavin2, Cbfa2t2, Cbfb, Cbx5,
Cbx8, Ccdc120, Ccdc126, Ccdc43, Ccdc77, Ccdc82, Ccl3, Ccl4, Ccng1, Ccnq, Ccs, Cct3, Cd109, Cd14, Cd151, Cd274, Cd2bp2, Cd52, Cd63, Cd74, Cd82, Cd84, Cd99l2, Cdan1, Cdc20,
Cdc37l1, Cdc45, Cdh19, Cdh22, Cdk14, Cdkl2, Cdkn1a, Cdkn1b, Cdkn1c, Cdr2, Cebpb, Cela1, Cemip2, Cend1, Cenpl, Cenpn, Cep120, Cep135, Cep164, Cers2, Cers5, Cfap410, Cggbp1, Cgrrf1, Ch25h,
Chkb, Chst8, Chuk, Ciapin1, Cib1, Cib2, Cirbp, Cirsr, Cklf, Clec7a, Clic4, Cln3, Clu, Cmss1, Cmtm3, Cnn3, Cnpy4, Cog6, Col16a1, Col6a2, Colgalt2, Commd1, Copg1, Coprs, Cops2,
Coq7, Coro1a, Cotl1, Cox16, Cox7a2l, Cox8a, Cp, Cplane2, Cpsf6, Cpt2, Creb3l2, Crk, Crkl, Cryab, Csf1, Csf3r, Cst7, Ctf1, Ctnnal1, Ctps2, Ctse, Ctsh, Ctsk, Ctu2, Cul4a,
Cuta, Cux2, Cwf19l2, Cyba, Cybc1, Cyp27a1, Cyth3, Dbt, Dcp1a, Dcps, Dctn2, Ddit4, Ddrgk1, Ddx25, Ddx5, Ddx52, Degs1l, Dennd6b, Depdc5, Depp1, Derl2, Dgat1, Dgka, Dhps, Dhrs1,
Diablo, Dido1, Dis3l, Disp2, Dleu7, Dlx2, Dnaja1, Dnajc12, Dnajc18, Dnajc3, Dnajc4, Dnajc6, Dnm1, Dnmt1, Dph3, Dpp6, Dpy30, Dusp16, Dusp28, Dync1i1, Dync2i1, Dyrk1b, Ebpl, Ech1, Echdc2,
Eef1d, Eef2, Efemp2, Efr3a, Ehd4, Eif1ad, Eif2ak2, Eif2b4, Elf1, Elf2, Eloa, Elp2, Emc1, Emilin2, En2, Endod1, Ensa, Entpd5, Eola1, Ep300, Epm2aip1, Eps15, Ercc3, Ercc4, Ercc5,
Ergic3, Erich6, Ermard, Errfi1, Etaa1, Etnppl, Ets2, Evc2, Exd2, Ezr, Faah, Faf1, Fah, Fahd2a, Fam185a, Fam221a, Fam3c, Fam53c, Fam76b, Fas, Fbl, Fbxl5, Fbxo3, Fbxo38, Fbxo44,
Fbxo6, Fbxw8, Fcgr2b, Fchsd1, Fem1b, Fen1, Fgf1, Fhl1, Fis1, Fkbp11, Fkbp14, Fkbp4, Fkbp5, Fkbp9, Flcn, Flii, Flot1, Flot2, Fmc1, Fndc10l, Fnta, Frrs1, Frs2, Furin, Gaa,
Galk1, Galnt1, Galnt10, Galnt9, Gapdhrt2, Gdi1, Gdpd3, Gemin7, Gfap, Gfpt2, Ggact, Gigyf2, Gimap6, Ginm1, Git2, Gjb2, Gjb6, Gkap1, Glb1, Glg1, Glipr2, Glo1, Glrx, Glyr1, Gm2a,
Gmppa, Gna15, Gnai2, Gnas, Gng3, Gng4, Gosr1, Got1, Gpld1, Gpn3, Gpnmb, Gpr162, Gpr65, Gprasp1, Gprin1, Gpt2, Gpx3, Gpx8, Grk2, Grn, Gspt2, Gss, Gtf2h5, Gtf2ird2, Gusb,
H2bc18, Hacl2, Hap1, Hapln4, Hbp1, Hbs1l, Hdac1, Heatr5a, Herpud1, Hes6, Hexim1, Hfe, Higd2a, Hint1, Hjurp, Hk2, Hmces, Hmgcs2, Hmgn3, Hmgn5, Hnrnpc, Hook2, Hoxa7, Hoxb5, Hoxc6,
Hp1bp3, Hps6, Hsd17b11, Hsd3b7, Hsp90ab1, Hspa2, Hspa8, Hspb6, Hus1, Hyi, Idh3a, Ido2, Ier3, Ier3ip1, Ifi27l2b, Ifit2, Ifit3, Ifitm2, Ifngr2, Igsf3, Ik, Ikbip, Il13ra1, Il4, Ildr1,
Ilk, Ina, Incenp, Ing3, Insyn2b, Iqcb1, Irf2, Irf3, Irf9, Irx5, Iscu, Itfg2, Itga3, Itgav, Itgb4, Itgb5, Itgb6, Itpk1, Itpkc, Itsn2, Jdp2, Jmjd6, Kank1, Kansl3, Kat2b,
Kazald1, Kbtbd7, Kcnab3, Kcne2, Kcnrg, Kctd10, Kdelr2, Kdm4a, Kif18a, Kif1a, Kif1b, Kin, Kl, Klc4, Klf6, Klhdc10, Klhdc2, Klhl14, Klhl5, Klhl6, Kmt5b, Kndc1, Krr1, L3hypdh, L3mbtl3,
Lama2, Lamc2, Lamp1, Lamp2, Lancl2, Lasp1, Lat2, Lce3c, Lcmt1, Lcn2, Lcp1, Leng1, Leo1, Leprotl1, Lgals3, Lgals3bp, Lgals8, Lhfpl2, Lig1, Lima1, Lmna, Lnpep, Lrg1, Lrig3, Lrrc41,
Lrrc8a, Lrrcc1, Lrrn1, Ltk, Luc7l3, Lurap1l, Ly6h, Ly9, Lypla1, Lyzl4, Lztr1, Lzts2, Macrod1, Mad2l1, Maged1, Maged2, Man1b1, Man2b1, Manba, Map1b, Map2k3, Map3k6, Map7d2, Mapda, Mapk8ip2,
Mapkapk2, Mapt, Marchf2, Mat2a, Max, Mcl1, Mcm4, Mecp2, Med12, Med19, Med20, Med22, Med30, Mertk, Metap2, Mff, Mfn1, Mfsd2a, Mfsd6, Mgarp, Mgst1, Mgst3, Mib2, Micu2, Mier1,
Mif4gd, Miga2, Mindy1, Mkln1, Mnat1, Mns1, Mob3a, Mospd1, Mpdz, Mrpl48, Mrps11, Mrps22, Mrps31, Msantd4, Msh6, Msn, Msrb1, Msrb2, Mta3, Mtbp, Mterf4, Mthfsd, Mtrr, Mtss1, Mvb12a,
Mvp, Mxd4, Mycl, Myd88, Myg1, Myzap, N4bp2, N4bp2l1, Naa10, Naa16, Nagk, Nanos2, Napepld, Naxe, Nbl1, Ncapd2, Nceh1, Nckipsd, Nde1, Ndufb6, Ndufc2, Nedd1, Nek3, Nek9, Nelfb,
Nell2, Net1, Neu1, Nfe2l3, Nfkbia, Nfkbid, Nfrkb, Nfya, Nfyc, Nhlrc2, Nicn1, Nipbl, Nipsnap1, Nkap, Nkd2, Nkrf, Nkx6-1, Nmt1, Noa1, Nod1, Npm3, Nqo2, Nr1h2, Nrn1, Nuak2,
Nucb1, Nudt12, Nudt22, Nudt6, Nudt8, Nup133, Nup43, Nxpe4, Oat, Oaz1, Ogt, Ola1, Olig1, Oma1, Oprl1, Orc6, Osmr, Ostc, Ostf1, Ostm1, Otud7b, Oxnad1, P2ry6, Pafah1b3, Palld,
Paox, Parp14, Parva, Pbdc1, Pbxip1, Pcbp1, Pccb, Pcdh1, Pcdh10, Pcdha9, Pcdhb3, Pced1a, Pcgf6, Pcnx4, Pcolce2, Pcsk7, Pcyt1b, Pdcd2, Pdcl, Pde4a, Pde4dip, Pdhb, Pdik1l, Pdk4, Pdlim4,
Pds5b, Pex11a, Pex11b, Pfdn5, Pgp, Phactr4, Phc1, Phf2, Phf6, Phospho2, Pibf1, Pigh, Pik3c2a, Pik3c2g, Pik3r1, Pip4k2c, Pithd1, Pitpnm1, Pja1, Pkia, Plcd4, Plcg2, Plek, Plekhf1, Plekhg2,
Plin3, Plin4, Plod3, Plpbp, Pmm2, Pnma3, Pnpla1, Pnpla2, Pnpo, Poglut1, Poglut2, Pold1, Pold2, Polk, Poll, Polr1a, Polr2f, Polr3k, Pomt2, Pon2, Ppfibp2, Ppil3, Ppl, Ppm1e, Ppm1m,
Ppp1r26, Ppp1r35, Ppp1r3f, Ppp6c, Prdx1, Prdx4, Prelp, Prim2, Prkar1b, Prkd3, Prkra, Prmt2, Prmt3, Prmt7, Pros1, Prpf3, Prpf38a, Prpf8, Prr13, Prr14, Prrc1, Psat1, Psenen, Psip1, Psma5,
Psmb10, Psmb5, Psmb7, Psmc4, Psmd11, Psmd7, Psme1, Psme2, Psmf1, Ptgs1, Ptpdc1, Ptpn21, Ptpro, Pxylp1, Qpct, Qrsl1, Rab18, Rab21, Rab23, Rab28, Rab29, Rab31, Rab32, Rab3gap1, Rab5a,
Rab8b, Rabgap1, Rabggtb, Rabif, Ranbp9, Rangap1, Rap2c, Rapgef3, Rasgrf1, Rassf4, Rassf5, Rbbp5, Rbbp6, Rbm28, Rbm43, Rbm47, Rbm4b, Rbms2, Rcan3, Rcc1l, Rdh12, Rdh14, Rdm1, Reep3, Rela,
Rell1, Renbp, Retsat, Rffl, Rftn2, Rgmb, Rgs1, Rhbdd1, Rhno1, Rhobtb3, Rhoj, Rhou, Ric3, Rin2, Ripk1, Rnasek, Rnf135, Rnf167, Rnf19a, Rnf25, Rnpep, Rock1, Rock2, Rom1, Rpa1,
Rpa2, Rpl13a, Rpl18, Rpl21, Rpl22, Rpl23, Rpl30, Rpl34, Rpl36al, Rpl39, Rpl7a, Rpl7l1, Rplp0, Rpp25l, Rprd1b, Rprd2, Rprm, Rps15a, Rps24, Rps4x, Rps5, Rps6, Rps7, Rps9, Rrbp1,
Rrm1, Rrm2b, Rsrc1, Rtl8a, Rufy1, Rufy3, Rusc2, Rusf1, S100a1, S100a13, S100a4, S100a6, Samd14, Samd9l, Samsn1, Sap30, Saraf, Sat1, Sat2, Satb1, Sav1, Scamp2, Scarb2, Sccpdh, Scp2,
Scrg1, Sdf2, Sdhaf1, Sec23b, Sec61a2, Selenoh, Selenon, Selenoo, Selenop, Sema3f, Senp1, Sephs1, Septin2, Septin8, Serp1, Serping1, Serpini1, Sesn1, Sft2d2, Sgcb, Sgf29, Sgpl1, Sh3bgrl, Sh3bp2, Sh3gl2,
Sh3yl1, Shc1, Shisa5, Shox2, Sirt3, Skap2, Sla, Slamf9, Slc11a1, Slc12a2, Slc14a1, Slc17a5, Slc25a18, Slc25a36, Slc25a38, Slc27a2, Slc29a1, Slc2a1, Slc30a5, Slc35a5, Slc35e3, Slc38a2, Slc39a6, Slc44a2, Slc46a3,
Slc4a2, Slc5a5, Slc67a1, Slc75a1, Slc7a6, Slc9d1, Slf2, Smarcd2, Smim26, Smoc1, Smpd1, Smyd2, Smyd4, Snap23, Snap47, Snrnp25, Snrpb, Snrpn, Snx16, Snx24, Snx4, Snx6, Son, Sorbs1, Spag5,
Sphk1, Sphk2, Spp1, Spr, Spsb1, Srebf1, Srek1, Srfbp1, Sri, Srp9, Srprb, Srsf6, Ss18, Ss18l1, Ssbp1, Ssr4, Stag2, Stambpl1, Stard7, Stat1, Stat3, Stimate, Stip1, Stk36, Stmn2,
Strip1, Stx18, Stx7, Sult1a1, Sult2b1, Sumf2, Surf1, Susd6, Suz12, Syap1, Syn1, Syp, Sytl2, Tab2, Tacr2, Tada1, Taf12, Taf5, Taf9b, Tagap, Tax1bp3, Tbca, Tbcb, Tbpl1, Tcaf2,
Tceal3, Tceal5, Tcerg1, Tcf12, Tcim, Tcirg1, Tex9, Tgfb1i1, Tgfbr2, Thap12, Thbs2, Thtpa, Timm21, Timp1, Timp2, Tipin, Tjp2, Tlcd5, Tlr2, Tlr7, Tmc6, Tmcc3, Tmed4, Tmed8, Tmem130,
Tmem144, Tmem14c, Tmem171, Tmem176b, Tmem183a, Tmem237, Tmem25, Tmem255a, Tmem38b, Tmem42, Tmem43, Tmem59l, Tmem62, Tmem9, Tmem9b, Tmie, Tmod3, Tmtc2, Tmub1, Tmx4, Tnfrsf11b, Tnfrsf13c, Tnp2, Tob1, Toe1,
Topors, Tor1aip1, Tpi1, Tpm3, Tppp3, Tra2a, Traf6, Tram1, Trappc1, Trem2, Trim26, Trim3, Trim32, Triobp, Trir, Trmt2b, Tro, Trpv2, Trub2, Tsc22d3, Tsen15, Tspan6, Tspo, Ttc3, Ttc33,
Ttc39a, Tubd1, Tubgcp2, Twist1, Txlng, Txnip, Txnrd2, Tyrobp, Uap1l1, Uba2, Ubap2l, Ube2l3, Ublcp1, Ubqln1, Uchl1, Uchl5, Ugt1a9, Uhmk1, Ulk1, Umps, Unc13b, Usp18, Usp19, Usp24, Usp47,
Usp53, Usp54, Vamp8, Vat1, Vcp, Vdac3, Vezf1, Vim, Vkorc1, Vma12, Vps28, Vps35l, Vps37d, Vsnl1, Vwa5b2, Vwf, Wdcp, Wdr19, Wdr6, Wdr76, Wls, Wt1, Xdh, Xpa, Xpo7,
Xrcc2, Yif1a, Yipf2, Ykt6, Zbtb33, Zbtb44, Zc3hc1, Zcchc8, Zcchc9, Zfand2a, Zfand6, Zfas1, Zfp30, Zfp36, Zfp37, Zfp64, Zfx, Zmpste24, Znhit2, Zranb3, Zw10, Zyx

Study: GSE64386
